Insoluble Proteins Enriched In Cerebellum Of 8 Wk R6/2 Mice Vs WT PMID29166617
Homo sapiens, Enrichr library HDSigDB Human 2021

Study: PMID:29166617
Set type: gene signatures collected for Huntington's disease research
Resource: https://www.hdinhd.org/

Genes (70):
JAKMIP3, KIF2A, TRIP12, DDX46, PGD, PRPF40B, SCAF11, ATP6V1H, NOP56, GTF2IRD2, RPL23A, BRD2, ADRM1, RPS2, SON, AP1B1, GPRIN3, DMXL1, PRDX2, ZC3H18, REPS1, HNRNPA1, XPO7, HNRNPA1L2, GNG2,
SYP, STX12, DLST, DHX30, AGK, PBRM1, RTCB, BASP1, BRD3, ARHGAP25, IPO9, KIF2C, NBEA, RPL10A, ATP1A2, GTF2IRD2B, NEMF, GTF2I, SRSF6, AKAP12, CDC42BPB, RPL32, THRAP3, NONO, YWHAB,
ADD2, CSTF3, HNRNPR, CUL5, PLCL2, HNRNPA1L3, SYN1, CDC40, RPL17, DOCK10, ARL6IP4, FAM120C, OLA1, NF1, ARGLU1, HDGFL3, GCN1, NPEPPS, RPS3, GLCCI1
